Gene list: SA-84902
Species: Homo sapiens
Database: Enrichr library LINCS L1000 Chem Pert Consensus Sigs
Set type: genes differentially expressed after treatment with a drug or compound
Resource: https://maayanlab.cloud/sigcom-lincs/#/Download

Up-regulated or higher (243):
IFI44, LTB, HLA-DMB, RTN3, VGF, KLHDC8A, SYNPO, KCNH2, TNFRSF11B, SEZ6L2, PFDN5, EFNB2, MRPL23, SS18, MYO1B, TRMT112, MMP9, EMP2, MATN2, PLOD2, TGIF2, NUP107, FLRT2, WFDC1, BMP2,
MEIS2, PKP3, ZNF544, EML4, FGFBP1, IFT57, AP1S1, ZNF219, REC8, PRPF31, GOLT1B, KLK3, MSRB2, FHL1, NOSIP, LSM5, EIF2S3, PAPSS2, IGFBP2, PTPN13, NME4, UBE2M, CYBB, EXOSC4, DHRS3,
ADGRA3, TXNDC9, MKI67, IFI44L, HIRA, HMG20B, PEG10, PSMC3, GOLGA8A, TAF15, GABRE, BMI1, HOXC4, PTP4A3, RUVBL2, HOXC6, CPE, TMEM51, PLXNB1, NUPR1, ETV1, KIF14, KLK2, LCN2, CKAP2,
ESD, PAN2, ATP5MC2, INSM1, SNAP25, KLK8, NAV2, ERG, RPL29, CTSZ, NETO2, KCTD12, NEFH, CAVIN3, VWF, VDAC1, GDAP1, FLRT3, GPX3, LRP5, IGFBP5, MYH11, PIP4K2B, PAFAH1B3, CDHR1,
MRPS16, BEX1, PECR, TM7SF2, ZNF22, EIF5A, CDCA4, ASCL1, CHIT1, NBPF10, RPS5, PARP2, SELENOW, BANF1, NGRN, NREP, LPAR6, OSMR, LTA4H, IFI6, SST, APLP2, DPP4, SPON1, CALM3,
DECR2, PRMT1, NR2F1, WSB1, BUB1, ANKRD49, LTBP3, EPHB2, CHGB, GPD1, AOPEP, NPTX1, TMEM160, IGF2BP3, PID1, PPFIBP1, CCND2, YME1L1, TXNIP, RGS10, REG1A, GANAB, LTBP1, SLC25A46, MALL,
NRP1, PPP1R1A, LOX, DCBLD2, SCD, HOXB5, ROBO1, SCARB2, ABHD2, NFIB, MGP, ITGA8, EPHA3, TCF21, ASPM, ADAM28, REG3A, YIPF5, STIP1, MRPL40, TFPI, KIF18A, AMDHD2, PCYOX1, ZBTB16,
FOXF1, IKBKE, HNRNPA0, CIAO3, NEMP1, CHGA, SPARCL1, CDKN2C, FHOD3, NPR3, C7, CASP1, IFIT1, CKS2, PDCD4, SEMA3F, PLCB3, OAS1, GOLM1, KCNK3, RPL13, NDUFB7, NMU, SLC22A3, RUVBL1,
PCGF2, NCAPG, KANK1, RASA4, EPAS1, AMMECR1, DDX60, REXO5, KDELR1, FABP4, RAB2A, EIF4G1, SRSF1, PDZK1IP1, DHRS1, FANCA, CASP2, KLF10, GNG11, IGFBP6, RFC5, VASH1, PLN, SRC, METRN,
TMC5, HACD3, LIG1, FKBP5, TOP2A, KLK10, PLEKHF2, PBK, TM4SF1, TESC, DEPTOR, GSN, NT5E, DLGAP5, CALD1, PTMS, TFPI2, OLFM1

Down-regulated or lower (247):
ABCC5, ABCG1, ACTN4, ADH5, AKAP9, AKR1C3, ALAS1, ALDH3A2, ALOX5AP, APOD, AQP3, AQP9, ARMCX3, ASNS, ASXL2, ATF3, AUTS2, BACE2, BASP1, BCL2L1, BCL6, BDH2, BLVRB, BPGM, CALML5,
CCL18, CCN2, CD55, CD99, CDK5R1, CDKN2A, CDYL, CHAC1, CHIC2, CHPT1, CHST11, CLU, CNPY3, COBL, COL4A5, COL6A2, CPB1, CSRP1, CSRP2, CST1, CST4, CTH, DAAM2, DDX21, DENND5A,
DHRS2, DIAPH1, DICER1, DKK1, DLC1, DMXL2, DNAJB1, DNAJB14, DNAJB2, DNAJC12, DRC9, DSP, DYNC1I1, EAF2, EFHD1, EGLN3, EHD3, EIF1B, EMX2, ENPP2, ENPP4, EPHX1, ERBB2, ERBIN, ETNPPL,
F13A1, FABP7, FAM169A, FAM8A1, FBXO11, FCGR2A, FEZ1, FGF13, FGFR2, FKBP11, FN1, FNBP1, FOSL1, FOSL2, FXYD3, FXYD5, GABARAPL1, GABRP, GCH1, GCLC, GCLM, GEM, GPM6B, GPR37, GPSM3,
GPX2, GREM1, GSTK1, HECA, HILPDA, HLA-F, HMOX1, HOPX, HPGD, HSPA6, IFITM2, IKZF1, IL32, ITGAM, ITK, ITSN2, JCHAIN, KAZN, KIT, KLF2, KLF4, KLHL2, KRT17, KRT19, KRT7,
KRT81, LEF1, LMO4, LPIN1, LTF, LYPD3, MAGEA1, MAGEA12, MAGEA3, MAGEA4, MAGEA6, MAN1C1, MAN2A1, MAP2K4, MAP4K4, MAST4, MICAL2, MINK1, MKNK1, MLPH, MOXD1, MTCH1, MYH9, MYLIP, MYOF,
NAMPT, NCF4, NDEL1, NFKB1, NID1, NLRP2, OLFML2B, PCNA, PCSK6, PDE4DIP, PEG3, PIP, PLAUR, PLK2, PLTP, PMP22, PPIC, PPP1R15A, PRAME, PRKACB, PSAT1, PSD3, PTS, PTX3, PVALB,
QPRT, RAB40B, RAB9A, RANBP9, RASSF2, RBMS1, RCAN1, REEP5, RELB, RFTN1, RGS2, RHOB, RNF19B, RPP40, RPS6KA5, RYBP, S100A8, S100A9, S100P, SCGB2A2, SDCBP, SECISBP2L, SELENOP, SERPINA1, SH3YL1,
SIAH2, SIK1, SLC19A2, SLC1A1, SLC23A2, SLC2A1, SLC2A3, SLC39A14, SLC39A8, SLC47A1, SLC5A6, SLC7A11, SMARCA2, SMPDL3A, SNRPB, SNX10, SPINT1, STC2, STK26, STXBP2, TAGLN, TAX1BP3, TCTA, TES, TFAP2C,
TGIF1, THBS2, THY1, TIMM17B, TLR4, TMEM144, TMEM14A, TMEM176B, TNFRSF10B, TNIP1, TPM4, TUBB4A, TUFT1, VAMP2, VEGFA, VLDLR, WDR45B, YWHAE, ZEB2, ZFAND5, ZNF365, ZNF512B
